CPC019 PC3 24H-BRD-K51556300-10.0
Homo sapiens, Enrichr library LINCS L1000 Chem Pert

Set type: genes differentially expressed after treatment with a drug or compound
Resource: https://clue.io/

Up-regulated or higher (47):
- ABCC8 (ATP binding cassette subfamily C member 8)
- ACKR4 (atypical chemokine receptor 4)
- ACSF2 (acyl-CoA synthetase family member 2)
- ACTG1 (actin gamma 1)
- ACTL8 (actin like 8)
- ADA (adenosine deaminase)
- ADH5 (alcohol dehydrogenase 5 (class III), chi polypeptide)
- ALDH1L1 (aldehyde dehydrogenase 1 family member L1)
- ALOX5AP (arachidonate 5-lipoxygenase activating protein)
- AP3B1 (adaptor related protein complex 3 subunit beta 1)
- APOE (apolipoprotein E)
- APOF (apolipoprotein F)
- ASRGL1 (asparaginase and isoaspartyl peptidase 1)
- ATP11B (ATPase phospholipid transporting 11B (putative))
- ATP2B1 (ATPase plasma membrane Ca2+ transporting 1)
- AZGP1P1 (AZGP1 pseudogene 1)
- C5 (complement C5)
- CBLL1 (Cbl proto-oncogene like 1)
- CCDC144A (coiled-coil domain containing 144A)
- CDHR1 (cadherin related family member 1)
- CEBPD (CCAAT enhancer binding protein delta)
- CFH (complement factor H)
- CTRB2 (chymotrypsinogen B2)
- CYP1A2 (cytochrome P450 family 1 subfamily A member 2)
- CYP2R1 (cytochrome P450 family 2 subfamily R member 1)
- CYP2W1 (cytochrome P450 family 2 subfamily W member 1)
- DEFB1 (defensin beta 1)
- EDEM3 (ER degradation enhancing alpha-mannosidase like protein 3)
- EPS8 (EGFR pathway substrate 8, signaling adaptor)
- ERLIN1 (ER lipid raft associated 1)
- FAM149B1 (family with sequence similarity 149 member B1)
- FOXC2 (forkhead box C2)
- FRMPD1 (FERM and PDZ domain containing 1)
- GNAI3 (G protein subunit alpha i3)
- GTPBP8 (GTP binding protein 8)
- ITGB3 (integrin subunit beta 3)
- L1CAM (L1 cell adhesion molecule)
- MTMR7 (myotubularin related protein 7)
- NPBWR2 (neuropeptides B and W receptor 2)
- NR2F6 (nuclear receptor subfamily 2 group F member 6)
- PDLIM4 (PDZ and LIM domain 4)
- PTK2B (protein tyrosine kinase 2 beta)
- SEC63 (SEC63 protein translocation regulator)
- SMC1A (structural maintenance of chromosomes 1A)
- SNCA (synuclein alpha)
- ST3GAL6 (ST3 beta-galactoside alpha-2,3-sialyltransferase 6)
- ULK2 (unc-51 like autophagy activating kinase 2)

Down-regulated or lower (80):
- ACTB (actin beta)
- ADAM3A (ADAM metallopeptidase domain 3A (pseudogene))
- ADGRE3 (adhesion G protein-coupled receptor E3)
- ADM (adrenomedullin)
- ADRB2 (adrenoceptor beta 2)
- AMH (anti-Mullerian hormone)
- AQP1 (aquaporin 1 (Colton blood group))
- ARFGEF1 (ARF guanine nucleotide exchange factor 1)
- ARL1 (ARF like GTPase 1)
- ASB1 (ankyrin repeat and SOCS box containing 1)
- ASGR2 (asialoglycoprotein receptor 2)
- ATG4B (autophagy related 4B cysteine peptidase)
- ATP5PB (ATP synthase peripheral stalk-membrane subunit b)
- ATP6V0A2 (ATPase H+ transporting V0 subunit a2)
- ATP6V1D (ATPase H+ transporting V1 subunit D)
- ATP8B4 (ATPase phospholipid transporting 8B4 (putative))
- AURKA (aurora kinase A)
- BCL2L1 (BCL2 like 1)
- BDH2 (3-hydroxybutyrate dehydrogenase 2)
- BSPRY (B-box and SPRY domain containing)
- C22orf46P (chromosome 22 open reading frame 46, pseudogene)
- C8A (complement C8 alpha chain)
- CADM4 (cell adhesion molecule 4)
- CALR (calreticulin)
- CCDC81 (coiled-coil domain containing 81)
- CD47 (CD47 molecule)
- CEACAM7 (CEA cell adhesion molecule 7)
- CENPA (centromere protein A)
- CES3 (carboxylesterase 3)
- CHD9 (chromodomain helicase DNA binding protein 9)
- CLSTN1 (calsyntenin 1)
- CNN3 (calponin 3)
- CNOT4 (CCR4-NOT transcription complex subunit 4)
- CNTNAP1 (contactin associated protein 1)
- COA1 (cytochrome c oxidase assembly factor 1)
- COASY (Coenzyme A synthase)
- COBLL1 (cordon-bleu WH2 repeat protein like 1)
- COL11A2 (collagen type XI alpha 2 chain)
- COL6A1 (collagen type VI alpha 1 chain)
- CTNND1 (catenin delta 1)
- CYB561D2 (cytochrome b561 family member D2)
- DAXX (death domain associated protein)
- DDX5 (DEAD-box helicase 5)
- DEGS1 (delta 4-desaturase, sphingolipid 1)
- DSCC1 (DNA replication and sister chromatid cohesion 1)
- DTNB (dystrobrevin beta)
- DUSP3 (dual specificity phosphatase 3)
- EED (embryonic ectoderm development)
- EGFL6 (EGF like domain multiple 6)
- EIF4EBP1 (eukaryotic translation initiation factor 4E binding protein 1)
- FBN1 (fibrillin 1)
- FGFR2 (fibroblast growth factor receptor 2)
- GPX7 (glutathione peroxidase 7)
- GUCY1A2 (guanylate cyclase 1 soluble subunit alpha 2)
- H2AC6 (H2A clustered histone 6)
- HMOX1 (heme oxygenase 1)
- IFNA2 (interferon alpha 2)
- IKBKE (inhibitor of nuclear factor kappa B kinase subunit epsilon)
- JMJD6 (jumonji domain containing 6, arginine demethylase and lysine hydroxylase)
- MYL9 (myosin light chain 9)
- NIPSNAP1 (nipsnap homolog 1)
- OR10J1 (olfactory receptor family 10 subfamily J member 1)
- OXCT1 (3-oxoacid CoA-transferase 1)
- STAT5B (signal transducer and activator of transcription 5B)
- TGFBR2 (transforming growth factor beta receptor 2)
- TIMM17B (translocase of inner mitochondrial membrane 17B)
- UBE3B (ubiquitin protein ligase E3B)
- ZNF783 (zinc finger protein 783)
- ZNF787 (zinc finger protein 787)
- ZNF79 (zinc finger protein 79)
- ZNF862 (zinc finger protein 862)
- ZNF91 (zinc finger protein 91)
- ZNHIT2 (zinc finger HIT-type containing 2)
- ZNHIT3 (zinc finger HIT-type containing 3)
- ZNHIT6 (zinc finger HIT-type containing 6)
- ZSCAN18 (zinc finger and SCAN domain containing 18)
- ZSCAN2 (zinc finger and SCAN domain containing 2)
- ZSCAN5A (zinc finger and SCAN domain containing 5A)
- ZSWIM1 (zinc finger SWIM-type containing 1)
- ZWILCH (zwilch kinetochore protein)
